Set: RAN-29
Species: Homo sapiens
Database: Enrichr library LINCS L1000 Chem Pert Consensus Sigs
Set type: genes differentially expressed after treatment with a drug or compound
Resource: https://maayanlab.cloud/sigcom-lincs/#/Download

Up-regulated or higher (247):
COL6A2, DLK1, RELB, FDX1, EIF5, MREG, INSIG1, PERP, CALML5, HPGD, COPS7A, ZW10, MYBPC1, PAIP1, CEACAM5, ANKRD10, SRPX, DSC1, ANK2, HSPA2, MPZL2, MX2, IKZF1, SORL1, TMEM87A,
SPRR1B, EMP2, COCH, SERPINB2, GPM6A, YPEL5, GPR87, SCEL, RNF128, INAVA, CYP51A1, IFI44L, TPSAB1, MTERF3, CCNF, CALML3, MELK, TMEM100, SCGB2A1, LRRC31, FDPS, C1S, GATM, THBS2, CRIP1,
AQP3, RAB11A, TACSTD2, GPM6B, NVL, POSTN, CYP4B1, AZIN1, ISG15, SYNE2, TFG, FDFT1, AUTS2, PEG3, SOBP, COMP, HOPX, SAT1, PIK3CA, HACD3, CKAP4, ARHGEF40, DBI, MYO1D, RAB4A,
TYRP1, CD99, SC5D, WWOX, KRT19, CTSK, CCL5, GPC3, HSD17B7, SFTPA2, ACAT2, BMPR1A, LTBP2, PIP, SH3YL1, RAB40B, BSPRY, HSD17B2, CASD1, COL5A2, DSP, IDI1, KIT, TOX3, SPARCL1,
CST6, LAMP5, TAF1D, HECA, RAB38, ALDH5A1, DDIT3, SCGB1D2, SCNN1A, MNAT1, CLDN8, MAGED1, ACSM3, TENT5A, SCGB2A2, MX1, DEPTOR, ISG20, SOX11, THBS4, HAUS2, ESRP2, OAS3, MATN2, FABP7,
UGDH, REEP1, FXYD6, HERPUD1, CSTA, SFTPC, ANXA6, BHLHE41, BCHE, CDK14, TTN, FADS2, CYB5R2, DPYSL3, PRKCQ, HEY1, GAS1, LYPD3, TRPM4, TACC2, DCLK1, DDX3Y, TP63, NAGK, VPS28,
MYO6, ELF5, OAS1, TMEM41B, CEACAM6, ZNF750, SRD5A1, PADI2, SQLE, IL1B, INHBA, NMI, TVP23B, HMGCR, NCALD, SPAG1, ID4, ABHD6, VGLL4, SPARC, SLC19A2, PLGRKT, KRT1, MSMO1, LRRC15,
S100P, KDM5D, S100A7, NPIPB3, DPY19L4, FXYD3, GOLGA8H, USP18, STAR, IRF7, PEG10, NKX2-2, CX3CR1, SCGB1A1, CD52, IFIT1, TNFAIP3, ANO1, QPCT, HMGCS1, DNAJA1, PDGFRA, DCN, DKK2, ABHD3,
MAP7, STEAP1, VLDLR, IGF2BP3, COL16A1, APOD, ABLIM1, CACNB2, DSG1, HOXA5, KRT2, USP11, FADS1, NSDHL, BPHL, TGFBR3, TCF4, DHCR7, NPIPA1, AFP, TUBB2A, RABGAP1, PLLP, EPCAM, RAD51AP1,
KLF2, TRIM29, ESRP1, SERINC5, TPSB2, ERG28, OXTR, TNIK, ATAD2, RAB25, CGA, SERPINF1, DUSP6, GPX2, TMEM45A, SCD, CST1, MFAP4, MARF1, LRIG1, LDLR, MACF1

Down-regulated or lower (248):
S100A8, EGR1, LEPR, MT1E, ACAA2, SORD, OXSR1, TFF1, L1CAM, DHRS9, DMBT1, REG1A, FUCA1, IRF4, ACKR3, HPCAL1, ZEB2, AOC1, LSM5, ENO2, SEMA3G, IFRD2, PGF, EFNB2, RARRES1,
STC1, TMEM14A, SMAD3, CXCL6, ADA2, CCDC86, IFITM2, MT1F, PSMB4, PCGF2, ALDOB, POLD2, REG3A, HGD, RND3, HBEGF, NBEA, HBD, FABP6, IL32, TMOD3, AOPEP, NT5DC2, REG1B, ANGPTL4,
AMOTL2, EPHX2, KRT81, EIF3B, ABLIM3, PFKM, CD1E, MAL, SRGN, CP, CHI3L1, ALDH2, HEBP1, FAM216A, CDKN1A, TXNL4B, CHAC1, HGF, BACE2, TLR4, TMEM176B, CCN2, ANPEP, OLFM4, CDH16,
GPX3, WDR3, FECH, MYO1B, TNFRSF1B, CD1B, IGFBP4, IL13RA2, NNMT, CCDC85B, PGAM1, PDLIM4, FLT1, PCP4, SLCO1B3, HMOX1, ESR1, SLC43A3, HSPB8, MT1G, TGFBR2, CXCL12, RARRES2, FSD1, APBB2,
CCR5, CBS, BHMT2, RIPOR2, AKR1B1, FKBP1B, ARSJ, CDA, SLC3A1, CAVIN1, CXCL1, TGFBI, VOPP1, OXCT1, RGS5, MRPS16, SLC46A3, FXYD5, PPT1, CTSG, DNASE1L3, TWIST1, MZT2A, SAP30, SERPINE1,
SEMA3B, MRPL20, AXL, C6, MT2A, OLFML2A, WDR7, BLVRB, OSBPL3, PLVAP, SSBP2, PRKX, INHBB, FMO3, FOSB, TMCO1, CSRP1, ECHS1, TNFAIP2, ACOT7, ID3, SHC1, TBX2, QDPR, IL1R2,
CA9, ALDH1A1, ASPA, PMEPA1, ID1, PFN2, CNDP2, ADIRF, CLU, ELK3, CCN1, CPD, CHST15, ETFB, EPAS1, GSN, PRKCD, COXFA4L2, CIAO1, NIPAL3, PLA2G2A, IPO13, PKP4, CXCL5, PROCR,
FKBP5, POLR2I, TM4SF20, IRAK3, RPS6KA1, MET, AKR1C3, TPD52L1, PFKFB3, TMEM158, AKR7A2, CA12, CD38, VNN1, SST, MUC2, ACSL1, IL1R1, CHPT1, MT1HL1, TGFB2, PMP22, EDNRB, ELL2, HSPD1,
SLC26A4, SEMA3F, STUB1, AOX1, EXOSC4, SLC7A1, KDR, ENPP2, IFI30, IARS2, MAOA, LBP, ADGRL4, EFEMP1, PFKP, MT1H, PLOD2, SLC6A8, DUOX2, MT1X, TSPAN4, PLK1, BASP1, HAMP, ESM1,
EPHA2, PRKAR2B, GALC, SPINK4, GIMAP6, C4BPB, AGRN, DEFA6, TRPA1, FLNA, HACD2, STAB1, SDC2, LCN2, SELENBP1, ASNS, DEFA5, CDR2L, STMN2, ADM, FXYD2, SLC16A1, ALG8
